BRD-K02708799_GSK-1059615_BT20_24_h_0.12_um
Homo sapiens, Harmonizome dataset LINCS L1000 CMAP Signatures of Differentially Expressed Genes for Small Molecules

Set type: small molecule perturbation
Association: gene-small molecule associations by differential expression of gene following small molecule perturbation
Measurement: gene expression by L1000 assay

Increased expression (63):
H2AC6, BST2, CDKN1B, QPRT, SPINK1, ALDH2, STON1, INSR, H2BC21, MINDY1, CFB, SELENOP, HPGD, PDCD4, MAGED2, LGALS3BP, PLCB1, RSRP1, ZFP36L2, PLEKHB1, MECOM, RAB31, 1060P11.3, GREB1, SERPINB9,
ABHD4, TNS1, FOXO4, RBP1, HNMT, AKAP8L, SERPINF1, TMSB15A, MTSS1, BTG2, OBSL1, MAGED1, ACKR3, GULP1, TSC22D3, HECA, DEFB1, RTN2, PLAC8, POSTN, DEPP1, CYTH1, PYCARD, AZGP1, RBPMS,
TMEM50A, SMAD3, F13A1, UGCG, TSPAN6, HDAC5, VTCN1, ARMCX1, TMT1A, ERBB3, INAVA, SORL1, PLAAT4

Decreased expression (36):
ADM AK4 ANXA1 BNIP3 CA2 CADM1 CCDC86 CCN1 CKB ENO1 ENO2 FABP5 FAS GPI HBB IGHD INSIG1 KCTD12 KLF4 KRT18 KRT6A LDHB LHFPL6 LIMCH1 LIPG
MAGEA12 MAGEA3 MAGEA6 MYBL2 PFKP SCD SLC16A3 SLC39A8 SPARC SPRY2 TLCD3A
